Set: CPC014 MCF7 24H-pz0013-10.0
Species: Homo sapiens
Database: Enrichr library LINCS L1000 Chem Pert
Set type: genes differentially expressed after treatment with a drug or compound
Resource: https://clue.io/

Up-regulated or higher (91):
ACTB, ADGRE5, ADH5, AKR1C2, ALDH18A1, ALMS1, ANXA2P2, AOX1, APRT, ARHGAP25, ARHGAP33, ARID1A, ARID5A, ARID5B, ASAP3, ASRGL1, B4GALT4, BCKDK, BCL10, BCR, BGN, BHLHE40, BTF3P11, CACNG5, CCL18,
CCL25, CD3E, CDK10, CEP68, CEP83, CHMP1B, CLDN7, CLU, CNOT6, CNPY2, COPS8, CRIPT, CYP4A11, DCC, DDR2, DHRS7, DNMT3L, DOCK5, DPT, EAF2, ECEL1, EDA, EN1, ENSA, ESR1,
FBXL12, FOXC2, GAR1, GUF1, HDGFL3, HEMK1, HSD17B11, HSPH1, JPT2, KAT6A, LAP3, LDLRAP1, MAIP1, MAP2K2, MELK, MIA2, MVB12B, NCR3, NPM1, PCLAF, POLR1HASP, PTK2B, RAD50, RASGRP2, SLC27A3,
SNCA, STK10, SYK, SYNGR3, UBQLN2, USP14, ZNF287, ZNF839, ZNF84, ZNHIT1, ZNRF4, ZP2, ZPBP, ZRSR2, ZSCAN16, ZZEF1

Down-regulated or lower (29):
- ADAM5 (ADAM metallopeptidase domain 5 (pseudogene))
- ANKRD2 (ankyrin repeat domain 2)
- ASB1 (ankyrin repeat and SOCS box containing 1)
- ATP8B4 (ATPase phospholipid transporting 8B4 (putative))
- BBLN (bublin coiled coil protein)
- CDC16 (cell division cycle 16)
- CEND1 (cell cycle exit and neuronal differentiation 1)
- COL5A1 (collagen type V alpha 1 chain)
- CPM (carboxypeptidase M)
- CTNNA1 (catenin alpha 1)
- DDX27 (DEAD-box helicase 27)
- DRAM1 (DNA damage regulated autophagy modulator 1)
- DSP (desmoplakin)
- ELK4 (ETS transcription factor ELK4)
- ENOPH1 (enolase-phosphatase 1)
- FGF18 (fibroblast growth factor 18)
- FLJ11292
- FPGS (folylpolyglutamate synthase)
- GRK3 (G protein-coupled receptor kinase 3)
- GUCY1A2 (guanylate cyclase 1 soluble subunit alpha 2)
- HYOU1 (hypoxia up-regulated 1)
- MBTPS1 (membrane bound transcription factor peptidase, site 1)
- MYL9 (myosin light chain 9)
- OXCT1 (3-oxoacid CoA-transferase 1)
- PAFAH1B3 (platelet activating factor acetylhydrolase 1b catalytic subunit 3)
- PLSCR1 (phospholipid scramblase 1)
- PTPN21 (protein tyrosine phosphatase non-receptor type 21)
- RABGAP1L (RAB GTPase activating protein 1 like)
- TSPAN4 (tetraspanin 4)
